CRCGN017_MCF10A.WT.HP_24H:D24
Homo sapiens, Harmonizome dataset Carcinogenome Chemical Perturbation Carcinogenicity Signatures

3,3'-dimethoxybenzidine.2hcl 10.7 um perturbation at 24 h in MCF10A.WT.HP (Carcinogenome)

Set type: small molecule perturbation
Association: gene-small molecule perturbation associations by differential expression of gene following small molecule perturbation
Measurement: gene expression by L1000 assay

Increased expression (10):
SNAP25 CNRIP1 SESN1 ACAA1 USP6NL STK10 ZBTB35 HAMP PKIG AGR2

Decreased expression (20):
- TNIP1 (TNFAIP3 interacting protein 1)
- DNAJA3 (DnaJ heat shock protein family (Hsp40) member A3)
- TIMM9 (translocase of inner mitochondrial membrane 9)
- S100A8 (S100 calcium binding protein A8)
- LRPAP1 (LDL receptor related protein associated protein 1)
- TIPARP (TCDD inducible poly(ADP-ribose) polymerase)
- TLCD3A (TLC domain containing 3A)
- XPO7 (exportin 7)
- GDF15 (growth differentiation factor 15)
- FKBP4 (FKBP prolyl isomerase 4)
- NUDT9 (nudix hydrolase 9)
- SLC7A5 (solute carrier family 7 member 5)
- PFN1 (profilin 1)
- MAPKAPK3 (MAPK activated protein kinase 3)
- WNT5A (Wnt family member 5A)
- EIF3G (eukaryotic translation initiation factor 3 subunit G)
- SH2D4A (SH2 domain containing 4A)
- RRS1 (regulator of ribosome synthesis 1)
- MAP4K4 (mitogen-activated protein kinase kinase kinase kinase 4)
- EIF3D (eukaryotic translation initiation factor 3 subunit D)
